AP1M1
Homo sapiens, CM4AI KOLF21J CRISPRi Gene Perturbation Atlas, Harmonizome

Up-regulated genes (211):
ABCG5, ADAM8, ADTRP, ALDH1L2, ALPK2, ASB12, ASB13, ATG9B, AVPR1A, BBIP1, BBS5, BCL2A1, BCL6B, BET1, BIRC7, BOLA2, C10orf105, C2CD4A, C9, CACNG1, CARD18, CASP9, CD274, CD5, CD6,
CDHR5, CFAP276, CFAP74, CFAP99, CIRSR, CLDN10, CLEC2B, CLEC6A, CNGA3, CNTN6, COA6, COL11A2, COX6A2, CPHXL2, CRHBP, CSPG4, CYP1A1, DDC, DDIT4, DHRS7C, DOK7, EIF2S3B, EIF4E1B, EMCN, EPCAM,
ERI2, ERICH6B, F2, FAAH2, FABP12, FAM156B, FAM180A, FAM228A, FAM240A, FAM90A26, FBLN5, FBXW10, FEV, FGF8, FMO3, GALM, GDNF, GJB1, GPR143, GPR149, GREM2, GULP1, H2AZ2, HAS1, HCST,
HECW2, HES7, HMGCS2, HPR, HS3ST4, HSPA1L, HTR4, HYOU1, ID1, IFIT2, IL12RB1, IL21R, IL5RA, ITGAL, JDP2, JPH3, JSRP1, KCNA2, KCNJ4, KCTD4, KIF19, KYNU, LHX6, LILRB3, LMOD1,
LRRC32, MAB21L1, MAGEA2, MAGEB17, MEFV, MEGF10, MESP1, MMP20, MUL1, MYADML2, NACAD, NCK2, NDP, NDRG1, NDUFA8, NFU1, NHERF4, NIPBL, NOG, NOTCH2NLR, NPAP1, NPC1L1, NR1D2, NRN1, OR52H1,
OR7D4, OXT, PAQR5, PARP3, PATE4, PCDHAC1, PCDHGA7, PCDHGA9, PIGZ, PIK3C2G, PKP1, PLA2G5, PODNL1, PPP1R14C, PRB2, PSG8, PTPN11, PXT1, PYCR1, RAB44, RABGAP1L, RDH8, REELD1, RERG, RRAGB,
RSPH10B, S100A14, S100B, SACK1C, SEMG1, SH3BGRL, SHC4, SHPK, SLC17A3, SLC22A5, SLC29A3, SLC2A5, SLC6A1, SLCO1C1, SMARCE1, SMPD3, SP100, ST6GALNAC2, STK33, TBC1D2B, TBC1D3L, TDRD9, TICAM1, TMEM119, TMEM238L,
TMEM71, TMPRSS15, TMT1B, TNFRSF14, TNFRSF6B, TNR, TPH1, TRADD, TRPM1, TSPO2, TTC8, UBE2C, VAPB, VTCN1, VWA3A, WDR45, WFDC10A, WFDC13, WFDC6, XCR1, YIPF1, ZBED6, ZBTB39, ZBTB42, ZC3H11B,
ZDHHC20, ZIC4, ZNF140, ZNF267, ZNF436, ZNF593OS, ZNF605, ZNF804A, ZNF804B, ZNF850, ZNF98
